Quinidine
Homo sapiens, Enrichr library LINCS L1000 Chem Pert Consensus Sigs

Set type: genes differentially expressed after treatment with a drug or compound
Resource: https://maayanlab.cloud/sigcom-lincs/#/Download

Up-regulated or higher (249):
A2M, ABAT, ABCC5, ACAT2, ACP5, ACTA1, AKR1B10, ALOX5, ANO1, AP1S2, ARHGAP19, BHLHE41, BMPR1A, BST2, C5AR1, CA2, CACNA2D3, CADM1, CADPS2, CAPN6, CAST, CCL2, CCNB2, CCR1, CD14,
CD40, CD93, CDC25A, CDKN1B, CFD, CHN1, CIAPIN1, CLEC11A, CLEC4A, CLEC7A, COL1A2, COL3A1, COL6A2, COL6A3, COL9A3, CPVL, CRABP2, CRISP3, CRISPLD2, CST3, CSTA, CTSC, CX3CL1, CXCL12, CXCL14,
CYBA, CYC1, CYP4B1, DHCR24, DLD, DLK1, DNAJC12, DPT, EEF1A2, EEF1D, EGR2, EIF3G, EIF5A, EPHA3, EPHX1, ESR1, EXOSC4, F13A1, FBXO11, FCGR2A, FCGR2B, FCGR2C, FCN1, FGB, FGFR1,
FGL2, FRZB, FTO, G0S2, GALNT6, GINS2, GINS3, GLUL, GOLGA8A, GPM6B, GRB14, GREB1, HAT1, HBB, HCK, HELLS, HILPDA, HLA-DMB, HLA-DPB1, HLA-DQB1, HMOX1, HNRNPA1, HOMER1, HOXC6, HSPA1A,
HSPA6, IFI27, IFI30, IFITM1, IGF1, IGFBP4, IGFBP5, IGFLR1, IL1R2, INPP5A, JCHAIN, KAZN, KLHL41, KRT13, KRT19, KRT5, KYNU, LAMP5, LDB2, LONP2, LPCAT1, LRRC17, LTB, LUM, LY6D,
LY6E, LY96, LYZ, MAFB, MARCKS, MARCKSL1, MATN2, MAZ, MB, MBOAT7, MCM7, MGP, MKNK2, MMP3, MNDA, MTF2, MUC5AC, MX2, MXRA8, MYBPC1, MYH2, MYL1, MYL2, MYL6B, MYOT,
NAB2, NADK, NAGK, NES, NFATC3, NLGN4X, NPY1R, NR2F2, NTRK2, NUCKS1, OLFM1, OLFML3, OPHN1, PAEP, PAN2, PAX5, PBK, PCOLCE, PDGFRL, PDLIM4, PEG3, PGAM1, PGD, PHLDA1, PIK3C2B,
PITX1, PLEK, PLTP, POLR3K, PQBP1, PRDX2, PSAP, PTEN, PTN, RAB5B, RBBP8, RFC2, RGS5, RNASE6, RRM2, RYR1, SCGB2A2, SDC2, SELENOP, SERPINA1, SERPINA5, SERPINB4, SERPINF1, SFRP1, SHMT2,
SIRT3, SLC25A37, SLC27A3, SLC2A10, SLC2A3, SLN, SMARCD3, SNRNP25, SOBP, SPARCL1, SPC25, SS18, STAT6, STC1, STUB1, SUV39H1, TACSTD2, TBL1X, TBL1XR1, TCL1A, TCN1, TFF3, TFPT, TGFBI, THBD,
TM9SF3, TMEM176B, TMEM45A, TMPRSS11E, TMT1A, TNFAIP6, TNNC1, TNNC2, TNNI2, TNNT1, TPBG, TPI1, TPM3, TRPS1, TTN, TYROBP, UBE2C, UCP2, WNT5A, ZCCHC24, ZFP36L1, ZNF106, ZNF721, ZWINT

Down-regulated or lower (247):
ADH1B, SCRG1, DRAM1, LIMCH1, LMO3, SULF1, ITGA8, BAMBI, MTCL1, ANGPT1, ITGB4, NPR3, NT5E, ST18, TSPAN4, OSBPL1A, CIAO3, USH1C, ITGAV, FGFR3, EOGT, DIPK1A, RHOBTB1, ACSL4, LGALS4,
G6PD, IER5, GLS, ALDH1A3, TMC5, STAT4, BAALC, FHL1, TKTL1, SGPP1, PLEK2, PCK1, PLPPR1, CXCL3, LEPR, RND3, TSPAN7, OPTN, VSNL1, KLF9, CLCA1, E2F2, SPAG9, SLIT3, TM4SF1,
DNAJC6, CEACAM6, FERMT1, ACTG2, WLS, EFNB2, ADAM9, OLR1, PTGIS, GSDME, ACSL3, EDN1, STK38L, SERPINE2, CXADR, STMN2, VEGFC, TSPAN5, TIMP3, COX7A2, IRS2, CXCL5, LGR5, STAM, TNFAIP3,
BTG3, S100A8, PSD3, REXO2, FEZ1, ANXA13, PLAAT3, CEMIP, NOTCH1, FABP4, ADGRG6, RRAS, NEK7, FST, FAR2, MAP7, SH3BP4, DNMT3A, CASP10, NTM, PPP1R13L, PROM1, CERS6, ME1, TDO2,
IL18, EFNA1, NYNRIN, EFEMP1, AREG, TPST2, ABCG1, XYLT1, REG3A, AKR1C3, IKZF1, SLC2A5, KLK11, CPM, HMGCS1, INA, RFTN1, HACD1, DEPP1, CXCL2, ENC1, AHR, SLC4A4, TM4SF4, HTRA1,
PPP2R5E, KLK10, GNAS, ARMCX1, GAS6, DKK1, CDH13, PDGFC, DDAH1, INHBA, SLAMF7, MAOA, TNFSF4, ALCAM, F2RL1, AKT3, ELK3, SH3BGRL, THBS1, CD200, S100A9, PTX3, CYCS, GATA6, RAI14,
ARL8B, SPINK2, DCUN1D4, AOX1, PRKCH, ZNF22, MN1, VSIG4, F2R, SORBS2, ZBTB10, ENPP4, ZC3H12A, TM4SF20, LRRN3, TEX30, TRAPPC3, TULP4, FLG, MYRF, VGLL3, REG1A, NUDT11, CLIC4, NEDD4,
CD34, HEPH, DEPTOR, MARK4, HSD17B12, SLC1A3, ZFP36, TMSB15A, SMURF2, EZR, RAB29, PRRG1, ARHGAP12, ABLIM1, CYP27B1, PTGER4, TRAPPC6A, ETHE1, HSD17B6, CRIM1, CAV2, ELOVL5, HEBP1, MMRN1, PPARG,
SHB, TES, PTP4A1, MYO6, MYO1B, PLSCR4, DNAJB4, PDP1, MLLT3, SNAP25, SMYD3, MET, ANXA4, KANK1, MPDZ, ALAS1, RP2, CDH17, GNAI1, MID1, HPGDS, MFAP5, DAPK1, DDX3Y, STK26,
CD38, AMIGO2, PHYH, RPS4Y1, PRTN3, FAM8A1, FSTL3, ITGA6, EIF1, CDK8, DUSP5, THBS2, SRC, CSRP1, SLC25A14, HOPX, ZFP36L2, EPB41L4B, BCL11B, EHD2, CTSD, RBPMS
